Organism: Homo sapiens
Source: Enrichr library LINCS L1000 Chem Pert
Set type: genes differentially expressed after treatment with a drug or compound
Resource: https://clue.io/

Up-regulated or higher (83):
- DMAC2 (distal membrane arm assembly component 2)
- ATP6V1F (ATPase H+ transporting V1 subunit F)
- ART1 (ADP-ribosyltransferase 1)
- ACO2 (aconitase 2)
- CCDC144A (coiled-coil domain containing 144A)
- NPRL2 (NPR2 like, GATOR1 complex subunit)
- MIA2 (MIA SH3 domain ER export factor 2)
- FNDC4 (fibronectin type III domain containing 4)
- EGFR (epidermal growth factor receptor)
- ADAM17 (ADAM metallopeptidase domain 17)
- COL1A1 (collagen type I alpha 1 chain)
- ANKRA2 (ankyrin repeat family A member 2)
- MTERF3 (mitochondrial transcription termination factor 3)
- APOE (apolipoprotein E)
- ARHGEF18 (Rho/Rac guanine nucleotide exchange factor 18)
- KIR3DL1 (killer cell immunoglobulin like receptor, three Ig domains and long cytoplasmic tail 1)
- CD1B (CD1b molecule)
- CA4 (carbonic anhydrase 4)
- BAX (BCL2 associated X, apoptosis regulator)
- LHCGR (luteinizing hormone/choriogonadotropin receptor)
- CTSB (cathepsin B)
- ZNF821 (zinc finger protein 821)
- ABR (ABR activator of RhoGEF and GTPase)
- KIRREL1 (kirre like nephrin family adhesion molecule 1)
- CCR9 (C-C motif chemokine receptor 9)
- FYN (FYN proto-oncogene, Src family tyrosine kinase)
- ELAVL4 (ELAV like RNA binding protein 4)
- COPS8 (COP9 signalosome subunit 8)
- CCL18 (C-C motif chemokine ligand 18)
- PLS1 (plastin 1)
- DSG2 (desmoglein 2)
- DHRS2 (dehydrogenase/reductase 2)
- MKNK1 (MAPK interacting serine/threonine kinase 1)
- RETREG2 (reticulophagy regulator family member 2)
- ENSA (endosulfine alpha)
- ZNF91 (zinc finger protein 91)
- ARHGAP28 (Rho GTPase activating protein 28)
- BNIP3 (BCL2 interacting protein 3)
- CLEC4A (C-type lectin domain family 4 member A)
- MELK (maternal embryonic leucine zipper kinase)
- APOOL (apolipoprotein O like)
- COL18A1 (collagen type XVIII alpha 1 chain)
- CSNK1G1 (casein kinase 1 gamma 1)
- ITGA8 (integrin subunit alpha 8)
- ZNF862 (zinc finger protein 862)
- SLC5A6 (solute carrier family 5 member 6)
- HERC6 (HECT and RLD domain containing E3 ubiquitin protein ligase family member 6)
- FBXO24 (F-box protein 24)
- CCNA1 (cyclin A1)
- CEP68 (centrosomal protein 68)
- LAMA3 (laminin subunit alpha 3)
- CA12 (carbonic anhydrase 12)
- DNAH3 (dynein axonemal heavy chain 3)
- BAP1 (BRCA1 associated deubiquitinase 1)
- ALAS1 (5'-aminolevulinate synthase 1)
- ATP6V0E1 (ATPase H+ transporting V0 subunit e1)
- C14orf93 (chromosome 14 open reading frame 93)
- DHRS7 (dehydrogenase/reductase 7)
- INE1 (inactivation escape 1)
- PAPPA2 (pappalysin 2)
- AP1S2 (adaptor related protein complex 1 subunit sigma 2)
- HMOX2 (heme oxygenase 2)
- ATP11B (ATPase phospholipid transporting 11B (putative))
- CD86 (CD86 molecule)
- ATRX (ATRX chromatin remodeler)
- FAM184A (family with sequence similarity 184 member A)
- UBE2C (ubiquitin conjugating enzyme E2 C)
- ALMS1 (ALMS1 centrosome and basal body associated protein)
- DMPK (DM1 protein kinase)
- GFPT1 (glutamine--fructose-6-phosphate transaminase 1)
- GADD45A (growth arrest and DNA damage inducible alpha)
- AURKA (aurora kinase A)
- ACKR4 (atypical chemokine receptor 4)
- HSPH1 (heat shock protein family H (Hsp110) member 1)
- DKC1 (dyskerin pseudouridine synthase 1)
- TDRD3 (tudor domain containing 3)
- CD33 (CD33 molecule)
- DIPK2B (divergent protein kinase domain 2B)
- HCG4 (HLA complex group 4)
- MLLT11 (MLLT11 transcription factor 7 cofactor)
- NMRK1 (nicotinamide riboside kinase 1)
- P4HTM (prolyl 4-hydroxylase, transmembrane)
- DIP2A (DIP2 acetate--CoA ligase A)

Down-regulated or lower (45):
AAGAB, ADD3, AP3D1, APOBEC3G, ARHGAP25, ARL6IP1, ASGR1, ATP2A3, CALY, CBS, CCDC81, CDC14A, CEP164, CEP57, CLCNKB, CROCC, DAXX, DMAC2L, DOCK9, DRAM1, DTNA, F3, FGA, GABRR2, H2AC16,
HAVCR1, HTR3A, IFNA14, IL4R, KNG1, KRT8P12, LYRM1, NUMA1, OXSR1, PCLAF, PHKB, PPAN, PPP1R17, PSMF1, PUS7L, RUVBL1, SEC63, SH3BP5, TBC1D1, TMPRSS3

Gene list: CPC006 T3M10 6H-vorinostat-10.0
